Gene list: R6/1 Vs WT Striatum Down-Regulated Genes PMID28743452
Species: Mus musculus
Database: Enrichr library HDSigDB Mouse 2021
Study: PMID:28743452
Set type: gene signatures collected for Huntington's disease research
Resource: https://www.hdinhd.org/

Genes (189):
Zfyve28, Gpr83, Dio2, Rnf144a, Neto2, Tmod1, Otof, Arhgap33, Kcnq3, Fbxo32, Plxnd1, Il20ra, Ido1, Slc24a4, Mapk4, Grin2a, Rps6ka4, Chst1, Cap1, Ppp1r16b, Tgfa, St8sia3, Tmem44, Atxn1, Vrk1,
B3gnt2, Coch, Sh3rf2, Mtcl1, Grm1, Gcnt2, Actn1, Chat, Ctxn1, Mpp3, Lrrk2, Usp28, Syt12, Smpd3, Itga9, Rgs14, Nexn, Hrh3, Kcnab1, Clec12a, Asb11, Igfbp5, Camkk2, Trim9, Hecw2,
Homer1, Gipc2, Grm4, Strn, Plxdc1, Npas2, Trat1, Sec14l1, Rgs2, Robo3, Ppp3ca, Mast3, Adra2c, Hpca, Gpd1, Stk32a, Ccm2, Myo3b, Sema7a, Rxrg, Ackr2, Inpp5j, Ppp1r9b, Rin1, Ubtf,
Itpr1, Pde1b, Adcy5, Fcho1, Clspn, Itpka, Arel1, Kctd1, Kazn, Chrm4, Peli2, Inka2, Rragd, Rhobtb2, Pde7b, Ryr1, Trpc3, Drd1, Kdm3a, Inf2, Atp2b2, Snx25, Ppp4r4, Gdpd5, Krt222,
Nfe2l1, Kcnk2, Phactr1, Ror1, Trpc6, Tacc1, Jag1, Mark2, Ptpn5, Syt2, Lrtm2, Cnr1, Ppp1r1b, Agfg2, St8sia2, Rasgef1b, Ddit4l, Trank1, Cd72, Sgk3, Cavin4, Cntnap1, Hlf, Smurf1, Skil,
Cacnb3, Rgs9, Prkcb, Gabrd, Inhba, Chn1, Drd2, Spata2l, Acvr1, Tesc, Osbp2, Dpy19l3, Slc5a7, Zcwpw1, Htr2a, Galnt17, Camkv, Dnah1, Dagla, Fancb, Rnf112, Ago4, Adora2a, Farp2, Gpr158,
Prmt8, Asic1, Cacna2d3, Rasl11b, Rerg, Galnt18, Nefm, Gpx6, Tbc1d8, Ajm1, Actn2, Zswim6, Smarcd1, Slc4a4, Nrep, Ntm, Abi3bp, Scn4b, Camk1g, Hbegf, Ldlrad4, Slc41a1, Nin, Kcnh3, Dusp14,
Caln1, Rab15, Camkk1, Arpp19, Itga5, Zbtb8a, Pard3, Akap9, Gemin8, Ivns1abp, Npl, Pmepa1, Sptbn2, Rasgrp2
